Organism: Homo sapiens
Source: Harmonizome dataset LINCS L1000 CMAP Signatures of Differentially Expressed Genes for Small Molecules
Set type: small molecule perturbation
Association: gene-small molecule associations by differential expression of gene following small molecule perturbation
Measurement: gene expression by L1000 assay

Increased expression (98):
1060P11.3, ABHD4, BACE2, BCL6, BTG1, C6orf62, CCDC28A, CCN2, CCNG2, CD55, CDIPT, CDK19, CHI3L1, CIRBP, CITED2, CLEC11A, CLEC2B, COL10A1, COL4A5, CREBL2, DEPP1, DST, ELANE, ERBB3, ETV1,
FOXO4, GABARAPL1, GBP2, GCC2, GLUL, GPM6B, GPNMB, GPR137B, HBP1, HECA, HEXB, HMOX1, IFITM1, IGF2BP3, ILK, IRS2, KDM3A, KDM4B, KLF9, KLHL24, LRP10, MAFF, MAN2B1, MAPKAPK2, MT1E,
MT1F, MT1G, MT1H, MT1HL1, MT1X, MXI1, NDRG1, NEAT1, NOS3, NPDC1, NR3C1, PDE4B, PIK3IP1, PTTG1IP, RAB17, RAB9A, RALGDS, RBM47, RBPMS, RGS1, RGS5, SCNN1A, SELENOP, SFRP4, SGK1,
SH3BGRL, SOD2, SOS2, SOX4, SPOCK1, STON1, STX7, STXBP2, SYNJ2, TACC1, TBX3, TFAP2C, TFF1, TFPI, TMT1A, TPP1, TRPS1, UBE2B, VAMP8, VAT1, WASHC4, WDTC1, YPEL5

Decreased expression (92):
SFN, CKS1B, SERPINH1, AKR1C3, LRP8, ME1, MCM4, NME1, ALOX15B, TCL1A, MALL, S100A6, TIMM8B, UAP1, CDK4, ATP1B1, SKP2, KRT17, PSMG1, MORC4, NPR3, AKR1C2, TP53, CDC25A, CYB561,
TYMS, KRT14, DTL, SERPINA1, CXCL11, TFRC, CKLF, KRT6B, FEN1, LGR5, CA2, RFC3, TUBG1, SNRNP25, MRPL12, XK, PRKDC, CALML4, MRPS16, MCM3, KRT5, ADORA2B, P4HB, UBE2E3, KDELR3,
LGALS3BP, SERPINB5, ATP5IF1, HPGD, HACD3, HPRT1, STAT1, PSAT1, TSPAN8, S100A2, ILF2, PGM1, MCAM, PCNA, ITM2A, CEACAM1, DKK1, IFIT1, HSPA8, CSTA, SLPI, TMPO, TMEM109, LDHB, HSPD1,
AKR1C1, NELL2, MCM10, PYCR1, CDC6, PGAM1, DNAJC9, EED, RANBP1, PFN2, ZWINT, SLC39A4, GLS, NOLC1, KCTD12, RRM2, ACSL5

Set: BRD-K12184916_NVP-BEZ235_BT20_24_h_1.11_um
